# CPC005 A375 24H-rhodomyrtoxin-10.0

Organism: Homo sapiens
Source: Enrichr library LINCS L1000 Chem Pert
Set type: genes differentially expressed after treatment with a drug or compound
Resource: https://clue.io/

Up-regulated or higher (53):
- RHOV (ras homolog family member V)
- HOXA11 (homeobox A11)
- FXYD6 (FXYD domain containing ion transport regulator 6)
- BUB1 (BUB1 mitotic checkpoint serine/threonine kinase)
- ZNF91 (zinc finger protein 91)
- CCHCR1 (coiled-coil alpha-helical rod protein 1)
- B4GALT7 (beta-1,4-galactosyltransferase 7)
- PDLIM1 (PDZ and LIM domain 1)
- NVL (nuclear VCP like)
- COLGALT2 (collagen beta(1-O)galactosyltransferase 2)
- GATD3 (glutamine amidotransferase class 1 domain containing 3)
- CEP135 (centrosomal protein 135)
- BBS4 (Bardet-Biedl syndrome 4)
- VAT1 (vesicle amine transport 1)
- PDIA6 (protein disulfide isomerase family A member 6)
- DCAF11 (DDB1 and CUL4 associated factor 11)
- CFP (complement factor properdin)
- CHEK1 (checkpoint kinase 1)
- TEFM (transcription elongation factor, mitochondrial)
- ZNF862 (zinc finger protein 862)
- ARPC2 (actin related protein 2/3 complex subunit 2)
- AHNAK (AHNAK nucleoprotein)
- ATG9A (autophagy related 9A)
- EDA (ectodysplasin A)
- CFAP298 (cilia and flagella associated protein 298)
- ITCH (itchy E3 ubiquitin protein ligase)
- HLF (HLF transcription factor, PAR bZIP family member)
- ITFG1 (integrin alpha FG-GAP repeat containing 1)
- AP1M2 (adaptor related protein complex 1 subunit mu 2)
- GRM4 (glutamate metabotropic receptor 4)
- ASCL3 (achaete-scute family bHLH transcription factor 3)
- GM2A (ganglioside GM2 activator)
- ABHD4 (abhydrolase domain containing 4, N-acyl phospholipase B)
- NOLC1 (nucleolar and coiled-body phosphoprotein 1)
- DENND1A (DENN domain containing 1A)
- IGFBP1 (insulin like growth factor binding protein 1)
- APIP (APAF1 interacting protein)
- ARID4B (AT-rich interaction domain 4B)
- CEP83 (centrosomal protein 83)
- NOTCH1 (notch receptor 1)
- HEBP1 (heme binding protein 1)
- CACNA1I (calcium voltage-gated channel subunit alpha1 I)
- CDKN2D (cyclin dependent kinase inhibitor 2D)
- RAB3GAP2 (RAB3 GTPase activating non-catalytic protein subunit 2)
- GHR (growth hormone receptor)
- DDX60 (DExD/H-box helicase 60)
- HLTF (helicase like transcription factor)
- BTNL2 (butyrophilin like 2)
- CAPZA2 (capping actin protein of muscle Z-line subunit alpha 2)
- CD40 (CD40 molecule)
- IGFBP2 (insulin like growth factor binding protein 2)
- CREB3L1 (cAMP responsive element binding protein 3 like 1)
- STK10 (serine/threonine kinase 10)

Down-regulated or lower (35):
- ANKRA2 (ankyrin repeat family A member 2)
- APMAP (adipocyte plasma membrane associated protein)
- ARFIP1 (ARF interacting protein 1)
- ATP6V0C (ATPase H+ transporting V0 subunit c)
- BCLAF1 (BCL2 associated transcription factor 1)
- CCNC (cyclin C)
- CENPC (centromere protein C)
- CEP85 (centrosomal protein 85)
- CHD3 (chromodomain helicase DNA binding protein 3)
- CHML (CHM like Rab escort protein)
- CLNS1A (chloride nucleotide-sensitive channel 1A)
- CNOT4 (CCR4-NOT transcription complex subunit 4)
- CSNK1E (casein kinase 1 epsilon)
- CYP2A7 (cytochrome P450 family 2 subfamily A member 7)
- DBP (D-box binding PAR bZIP transcription factor)
- DHDDS (dehydrodolichyl diphosphate synthase subunit)
- DHRS9 (dehydrogenase/reductase 9)
- DKFZP434A062 (uncharacterized LOC26102)
- DOCK6 (dedicator of cytokinesis 6)
- DPT (dermatopontin)
- EML3 (EMAP like 3)
- GNPAT (glyceronephosphate O-acyltransferase)
- GPRASP3 (G protein-coupled receptor associated sorting protein family member 3)
- GRWD1 (glutamate rich WD repeat containing 1)
- HADHA (hydroxyacyl-CoA dehydrogenase trifunctional multienzyme complex subunit alpha)
- HAVCR1 (hepatitis A virus cellular receptor 1)
- IL6ST (interleukin 6 cytokine family signal transducer)
- INO80B (INO80 complex subunit B)
- L1CAM (L1 cell adhesion molecule)
- LDLRAP1 (low density lipoprotein receptor adaptor protein 1)
- NPRL3 (NPR3 like, GATOR1 complex subunit)
- OSBPL7 (oxysterol binding protein like 7)
- PAGR1 (PAXIP1 associated glutamate rich protein 1)
- PMS2P5 (PMS1 homolog 2, mismatch repair system component pseudogene 5)
- RECK (reversion inducing cysteine rich protein with kazal motifs)
